Organism: Homo sapiens
Source: Harmonizome dataset CMAP Signatures of Differentially Expressed Genes for Small Molecules
Set type: small molecule perturbation
Association: gene-small molecule associations by differential expression of gene following small molecule perturbation
Measurement: gene expression by microarray

Increased expression (98):
- ADAM20 (ADAM metallopeptidase domain 20)
- AGFG1 (ArfGAP with FG repeats 1)
- AKT2 (AKT serine/threonine kinase 2)
- AOC3 (amine oxidase copper containing 3)
- ARHGEF17 (Rho guanine nucleotide exchange factor 17)
- BCAT1 (branched chain amino acid transaminase 1)
- BMP6 (bone morphogenetic protein 6)
- C5AR2 (complement C5a receptor 2)
- CAPZB (capping actin protein of muscle Z-line subunit beta)
- CD1C (CD1c molecule)
- CD5 (CD5 molecule)
- CD58 (CD58 molecule)
- CFAP410 (cilia and flagella associated protein 410)
- CLTA (clathrin light chain A)
- CTNNA1 (catenin alpha 1)
- CYP4A22 (cytochrome P450 family 4 subfamily A member 22)
- DAPK3 (death associated protein kinase 3)
- DCN (decorin)
- DDX17 (DEAD-box helicase 17)
- DNPH1 (2'-deoxynucleoside 5'-phosphate N-hydrolase 1)
- DOCK9 (dedicator of cytokinesis 9)
- DRD2 (dopamine receptor D2)
- DYNC1LI2 (dynein cytoplasmic 1 light intermediate chain 2)
- ELAC2 (elaC ribonuclease Z 2)
- ELOVL2 (ELOVL fatty acid elongase 2)
- FASLG (Fas ligand)
- FLOT1 (flotillin 1)
- FRMD8 (FERM domain containing 8)
- FRMPD1 (FERM and PDZ domain containing 1)
- GFI1 (growth factor independent 1 transcriptional repressor)
- GLRX (glutaredoxin)
- GP2 (glycoprotein 2)
- GPR22 (G protein-coupled receptor 22)
- GSTM5 (glutathione S-transferase mu 5)
- H4C5 (H4 clustered histone 5)
- HBEGF (heparin binding EGF like growth factor)
- HIF3A (hypoxia inducible factor 3 subunit alpha)
- HIPK2 (homeodomain interacting protein kinase 2)
- HOXA10 (homeobox A10)
- HOXA11 (homeobox A11)
- HPX (hemopexin)
- HSPG2 (heparan sulfate proteoglycan 2)
- ICA1 (islet cell autoantigen 1)
- IFI27 (interferon alpha inducible protein 27)
- IFI6 (interferon alpha inducible protein 6)
- IGLJ3 (immunoglobulin lambda joining 3)
- ING2 (inhibitor of growth family member 2)
- INPP4A (inositol polyphosphate-4-phosphatase type I A)
- ITGB3 (integrin subunit beta 3)
- KRT6B (keratin 6B)
- LIMCH1 (LIM and calponin homology domains 1)
- MX1 (MX dynamin like GTPase 1)
- MYCNOS (MYCN opposite strand)
- NF2 (NF2, moesin-ezrin-radixin like (MERLIN) tumor suppressor)
- NR2E3 (nuclear receptor subfamily 2 group E member 3)
- NUDCD3 (NudC domain containing 3)
- OR2F1 (olfactory receptor family 2 subfamily F member 1)
- OR52A1 (olfactory receptor family 52 subfamily A member 1)
- OSGIN2 (oxidative stress induced growth inhibitor family member 2)
- PARG (poly(ADP-ribose) glycohydrolase)
- PCK1 (phosphoenolpyruvate carboxykinase 1)
- PDIA4 (protein disulfide isomerase family A member 4)
- PDLIM3 (PDZ and LIM domain 3)
- PHLDB1 (pleckstrin homology like domain family B member 1)
- PLEKHA2 (pleckstrin homology domain containing A2)
- PRODH2 (proline dehydrogenase 2)
- PRPH2 (peripherin 2)
- RUNDC3B (RUN domain containing 3B)
- S100A13 (S100 calcium binding protein A13)
- S100A8 (S100 calcium binding protein A8)
- SASH3 (SAM and SH3 domain containing 3)
- SERHL2 (serine hydrolase like 2)
- SERPINE2 (serpin family E member 2)
- SH3BP2 (SH3 domain binding protein 2)
- SKI (SKI proto-oncogene)
- SLC35E2A (solute carrier family 35 member E2A (pseudogene))
- SLC35G2 (solute carrier family 35 member G2)
- SLPI (secretory leukocyte peptidase inhibitor)
- SOCS3 (suppressor of cytokine signaling 3)
- SPRY1 (sprouty RTK signaling antagonist 1)
- ST6GAL1 (ST6 beta-galactoside alpha-2,6-sialyltransferase 1)
- STAC (SH3 and cysteine rich domain)
- STUM (stum, mechanosensory transduction mediator homolog)
- SZT2 (SZT2 subunit of KICSTOR complex)
- TAF15 (TATA-box binding protein associated factor 15)
- TBX3 (T-box transcription factor 3)
- TCF12 (transcription factor 12)
- TDRD12 (tudor domain containing 12)
- TEK (TEK receptor tyrosine kinase)
- TEX14 (testis expressed 14, intercellular bridge forming factor)
- TFAP4 (transcription factor AP-4)
- TG (thyroglobulin)
- TMEM212 (transmembrane protein 212)
- TNFRSF25 (TNF receptor superfamily member 25)
- UTP18 (UTP18 small subunit processome component)
- WHRN (whirlin)
- ZNF783 (zinc finger protein 783)
- ZSWIM1 (zinc finger SWIM-type containing 1)

Decreased expression (97):
- ABI3BP (ABI family member 3 binding protein)
- ADAMTS13 (ADAM metallopeptidase with thrombospondin type 1 motif 13)
- ALOX15 (arachidonate 15-lipoxygenase)
- ALPK1 (alpha kinase 1)
- AMPH (amphiphysin)
- ARPIN (actin related protein 2/3 complex inhibitor)
- B3GNT4 (UDP-GlcNAc:betaGal beta-1,3-N-acetylglucosaminyltransferase 4)
- BCL2A1 (BCL2 related protein A1)
- BRINP2 (BMP/retinoic acid inducible neural specific 2)
- C10orf95 (chromosome 10 open reading frame 95)
- CAMK1 (calcium/calmodulin dependent protein kinase I)
- CBL (Cbl proto-oncogene)
- CBX8 (chromobox 8)
- CD3D (CD3 delta subunit of T-cell receptor complex)
- CD80 (CD80 molecule)
- CDHR2 (cadherin related family member 2)
- CEL (carboxyl ester lipase)
- CFAP69 (cilia and flagella associated protein 69)
- CSF1R (colony stimulating factor 1 receptor)
- CYP1A1 (cytochrome P450 family 1 subfamily A member 1)
- DBF4B (DBF4B-CDC7 kinase regulatory subunit)
- DENND5B (DENN domain containing 5B)
- DRC3 (dynein regulatory complex subunit 3)
- ECM1 (extracellular matrix protein 1)
- EPYC (epiphycan)
- ERCC2 (ERCC excision repair 2, TFIIH core complex helicase subunit)
- ERCC4 (ERCC excision repair 4, endonuclease catalytic subunit)
- FADS2 (fatty acid desaturase 2)
- FBXL8 (F-box and leucine rich repeat protein 8)
- FGF22 (fibroblast growth factor 22)
- FRMD1 (FERM domain containing 1)
- GADD45G (growth arrest and DNA damage inducible gamma)
- GINS4 (GINS complex subunit 4)
- GNAZ (G protein subunit alpha z)
- GNG13 (G protein subunit gamma 13)
- GPR157 (G protein-coupled receptor 157)
- GTF2H3 (general transcription factor IIH subunit 3)
- GUSBP3 (GUSB pseudogene 3)
- H2BC17 (H2B clustered histone 17)
- HOXD11 (homeobox D11)
- HS3ST2 (heparan sulfate-glucosamine 3-sulfotransferase 2)
- IBSP (integrin binding sialoprotein)
- IFT140 (intraflagellar transport 140)
- IL17RA (interleukin 17 receptor A)
- IQSEC2 (IQ motif and Sec7 domain ArfGEF 2)
- IRF2BP1 (interferon regulatory factor 2 binding protein 1)
- JHY (junctional cadherin complex regulator)
- KIAA0894
- KLF13 (KLF transcription factor 13)
- LMTK2 (lemur tail kinase 2)
- LOC100131510
- LTBP2 (latent transforming growth factor beta binding protein 2)
- MST1 (macrophage stimulating 1)
- NNAT (neuronatin)
- NOL12 (nucleolar protein 12)
- NOS1AP (nitric oxide synthase 1 adaptor protein)
- NPR3 (natriuretic peptide receptor 3)
- ONECUT2 (one cut homeobox 2)
- PARP3 (poly(ADP-ribose) polymerase family member 3)
- PCDHGB6 (protocadherin gamma subfamily B, 6)
- PDE12 (phosphodiesterase 12)
- PDK1 (pyruvate dehydrogenase kinase 1)
- PHOX2A (paired like homeobox 2A)
- PIN1P1 (peptidylprolyl cis/trans isomerase, NIMA-interacting 1 pseudogene 1)
- PKD1L1-AS1 (PKD1L1 antisense RNA 1)
- PLEKHF1 (pleckstrin homology and FYVE domain containing 1)
- PODXL2 (podocalyxin like 2)
- POMT2 (protein O-mannosyltransferase 2)
- PPARG (peroxisome proliferator activated receptor gamma)
- PPP2R3B (protein phosphatase 2 regulatory subunit B''beta)
- PRDM14 (PR/SET domain 14)
- PRELID3A (PRELI domain containing 3A)
- PXDC1 (PX domain containing 1)
- RALGPS2 (Ral GEF with PH domain and SH3 binding motif 2)
- RELB (RELB proto-oncogene, NF-kB subunit)
- RFXAP (regulatory factor X associated protein)
- RGS20 (regulator of G protein signaling 20)
- RNF125 (ring finger protein 125)
- RNF126P1 (ring finger protein 126 pseudogene 1)
- RUSC2 (RUN and SH3 domain containing 2)
- SAMD9 (sterile alpha motif domain containing 9)
- SCN10A (sodium voltage-gated channel alpha subunit 10)
- SLC16A4 (solute carrier family 16 member 4)
- SMR3A (submaxillary gland androgen regulated protein 3A)
- SUZ12P1 (SUZ12 pseudogene 1)
- TAGLN3 (transgelin 3)
- TBX19 (T-box transcription factor 19)
- TEP1 (telomerase associated protein 1)
- TRIM16 (tripartite motif containing 16)
- UBQLN4 (ubiquilin 4)
- UCN (urocortin)
- VIM (vimentin)
- WFDC2 (WAP four-disulfide core domain 2)
- XRCC2 (X-ray repair cross complementing 2)
- ZNF423 (zinc finger protein 423)
- ZNF652 (zinc finger protein 652)
- ZNF747 (zinc finger protein 747)

Set: canadine-4138
